# GSE144441 T2Diabetes Hs RNAseq Skin

Organism: Homo sapiens
Source: Enrichr library Diabetes Perturbations GEO 2022
Set type: genes differentially expressed in disease samples or models against controls
Resource: https://appyters.maayanlab.cloud/#/Gene_Expression_T2D_Signatures

Down-regulated or lower (227):
ABI3BP ACSF3 AHR AIDA ALDH3B1 ALPK2 ANKRD45 ANKRD50 ANP32A AOX1 AP2M1 ARGLU1 ARHGAP18 ARL5C ARMCX2 ARPC4-TTLL3 ATF7IP ATM ATP11C ATRX ATXN1L ATXN2L BICC1 C1QTNF6 CAPN2
CBLN3 CCDC47 CCDC69 CD163 CDAN1 CDC37 CDH11 CEMIP CEP83 CHD4 CLCA2 CLIC6 CLN5 CLOCK CNN3 CNTRL COL4A1 COMP CPA3 CPXM1 CSRNP3 CTSL CXCL12 CYBB DCBLD1
DDX42 DDX6 DIO2 DLEC1 DNAJB6 DTX3L DYNC2H1 EDC3 EHF EIF4G3 ELF3 EML1 EP300 EXOC4 FBXL18 FBXL3 FBXL5 FGFR1 FILIP1 FKBP9 FMNL3 FNBP4 FRG1 FRMD4B FTL
GEM GIMAP4 GOLGA8A GOLIM4 GRAMD1A GRINA HDAC2 HDAC6 HLA-DMA HLA-DPA1 HMCN1 HNRNPR HP1BP3 IDE IFFO1 INHBA ITGBL1 KAT6B KDM5D KPNB1 KRT17 KRT6C LAMA2 LOX LRRC15
LUM MADD MBD5 MCM4 MDFIC MED13 MFN1 MICALL1 MIER3 MMP19 MPP1 MS4A2 MSH3 MSR1 NBPF19 NDUFS1 NGRN NINL NIPAL2 NPHP3 NRDE2 NRIP1 NRSN1 NUDCD3 PAFAH1B2
PALLD PARP4 PCGF3 PCNX1 PCOLCE PDIA6 PDZD8 PGRMC1 PHF21A PIK3C2A PLA2R1 PLAU PLCB1 PLCB2 PLEK PNN PPIB PPP2R1B PRDM1 PRPF38A PRSS12 PSMB1 PTPRM PXDN RAB12
RANBP2 RANBP3 RASGEF1B RBL2 RBM19 RIMKLB RIN3 ROCK1 RPL10A RPL34 RPS27A RUNX1 RUNX1T1 SAFB2 SAMD9L SCLY SDHD SENP1 SESN3 SH2B3 SH2D3C SHC1 SHPRH SLC12A7 SLC25A27
SLC2A10 SLC35D1 SLC5A3 SNX13 SPARC SPON1 SREK1 SRPX2 SRSF11 SSH1 STEAP4 STRN STX7 SYNRG TAS2R4 TFCP2L1 THEM4 TJP1 TLN2 TMC6 TMEM123 TMEM192 TPMT TPST1 TRIM26
TTC13 UBE2B UQCC1 USP10 USP45 USP9Y UTY VMP1 VWA8 WDR27 XYLB ZBTB14 ZBTB47 ZFHX4 ZFR ZHX3 ZMAT1 ZNF117 ZNF146 ZNF225 ZNF283 ZNF423 ZNF580 ZNF638 ZNF646
ZNF700 ZNF84

Study: GSE144441
